GSE183271 4 V 3 NICOTINAMIDE MOUSE
Mus musculus, Enrichr library RummaGEO DrugPerturbations 2025

Study: GSE183271
Set type: genes differentially expressed after treatment with a drug or compound
Resource: https://rummageo.com/

Up-regulated or higher (1180):
Ptges3l, Ppp2r2b, Ikbke, Rpl31, Adgrl4, Psmd10, ZNF791, Rpl32, Smarcal1, Olfml1, Skp1, Hmcn2, Dbnl, Cactin, Otub1, Dpp8, Mapk7, Rps24, Ube2j1, Yif1b, Dmac1, Mrpl34, 6430548M08Rik, Eif4a3, Selenow,
Cox7a2l, Mrpl15, Slc35f4, Proc, Henmt1, Mroh1, Mrps35, Iho1, Rpl35, Ano4, Actg2, Nos3, Bmp3, H1f0, Enox1, Hint3, Galk2, Prss12, Znhit1, Acy3, Polr1h, Padi6, Pdcd2, Pwp2, Ufc1,
Nop9, Arfrp1, Ift22, Flad1, Itgae, Hrk, Stx8, Oaz3, Tbc1d10a, Etfrf1, Gps2, Pyurf, Psme2, Ccdc92, Ppp1r11, Ipo11, Sec11c, Gdap1l1, Crym, Dnajc30, Morn2, Ttll1, RHCE, Map3k9, Lhfpl5,
Mindy4, Ndufs8, Rpl7a, Agpat2, Ccdc83, Ppp2r5d, Shc3, Gosr1, Supt3, Tctn3, Clta, Rps14, Cdc42ep2, Ndufv1, Cox14, Tnni3, Bloc1s1, Sv2c, Aadac, Dhx16, Ldhc, Jtb, Grpel1, Hpd, Cass4,
Ndufa9, Obscn, Usp11, Ccdc107, Cox6a1, Scamp5, Zfp593, Taf12, Grk1, Rps3, Ltc4s, Mymx, Ptpmt1, Mettl23, Sap30bp, Cstb, Timm50, Mrpl55, Pik3cd, Prm2, Mettl6, Rimkla, Mtnr1a, Chrac1, Otulin,
Pde8b, Lrrc59, Ccdc71, Ndufaf8, Trappc2l, Igf1, Dnah5, Naca, Ppm1g, Ino80e, Rbck1, Aldh2, Iqcf1, SERHL2, Mrps17, Fbxl22, Slc10a7, Zscan2, Map3k8, Bad, Cpsf4l, Fcsk, Ttc12, Mlycd, Tfap2e,
Psma6, Jup, Hexim2, Uqcrq, Mrpl43, Slc25a11, Rpusd3, Uck2, Clpp, Ncbp2as2, Igfals, Aptx, Sdhaf3, Lin37, Mthfd1l, Nsdhl, Bacc1, Xrcc3, Atp5mf, Tmem116, Sptssb, Tmsb10, Eif4e1b, Chchd2, Leng1,
Rpl12, Gemin7, Zfand2b, Pigs, Atg4b, Podxl2, Timm13, Rps6, Smim7, Plekha6, Pex16, Vit, Gdpd3, Pick1, Supt4a, Kcnj13, Arrb2, Nup133, Cdkn3, Rplp0, Ipmk, Gng2, Rps19, Mrps7, Stx1b,
Surf4, Nploc4, Tnip1, Gpr35, Tnip3, Abhd12b, Drg1, Tsr2, Pex11b, Rabepk, Smim8, Svbp, Cenpt, Mrps6, Yif1a, Pmp22, Dhx58, Vwa3b, Dgcr8, Fbxl19, Adsl, Cep19, Rpl23, Acp6, Trmt44,
Ahcy, Drc4, Eif3f, Rps29, Rpl18a, Rpl26, Trir, Ndufa8, Ppp1r12c, Eif3d, Afp, Mael, Ctxn2, Gtpbp8, Mrpl22, Disp1, Cacnb3, Lin7b, Ctnnbl1, Spink8, Rmp24, Mrpl12, Rab3b, Fabp12, Grem1,
Smim20, Ttc39a, Oscar, Calm2, Net1, Polr1e, Srm, Mrps25, Skap1, Vps29, Slx9, Plekho1, Eif3g, Chmp2a, Mcat, Eif1ax, Plagl1, Nudt8, Cap1, Nol12, Gtsf1l, Znrd2, Zfp296, Uqcc2, Rpl29,
Efcab5, Ovol3, Wwtr1, Dhdds, Ddit3, Btbd1, Mrpl58, Med24, Ninj2, Sec61g, Cldn12, Rnf31, Lect2, Med8, Trem2, Eef1g, Rnaseh2a, Dynlt5, Brpf3, Emc8, Hcst, Efcab6, Marco, Cacul1, Bfsp2,
Cmc2, Pomc, Ttll11, Snap47, Ccdc57, Ctsb, Ndufv2, Tnnt1, Coq6, Grhpr, Sema3a, Atp5mc1, Polr2m, Pfn1, Nelfe, Armc9, Airim, Ccdc167, Cmklr2, Katnb1, Dctn6, Lrch4, Adamts2, Lyrm9, Asb8,
Ak8, Fcf1, Cyb5a, Pla2g4d, Mrpl14, Kbtbd3, Rbks, Syce2, Saxo2, Czib, Psmb7, Agfg1, Thumpd2, Tgfbrap1, Rpl19, Rps4x, Ap5s1, Pde1b, Fam124b, Map4k1, Rps17, Pcnx4, Hspb3, Mrpl1, Nthl1,
Atp6v1g1, Tsacc, Dmac2l, Ints1, Ralgds, Zyg11b, Alkbh3, Yipf1, Kcng4, Nudc, Ppp1r7, Kcnj15, Glo1, Dpep3, Rps7, Gng3, Ppp3cc, Htr5a, Primpol, Pex39, Disc1, Sdhb, Poln, Zswim7, Slc7a7,
Lrrc75a, Pld3, Arl2, Mbd6, Tmem167, Thap11, Cyren, Mtnap1, As3mt, R3hdml, Def6, Gnmt, Dhx33, Ccdc12, Mtch2, Timm22, Ccdc28b, Tmem151a, Rpa2, Esrrb, Bbs2, Tomm40, Ncln, Mrpl17, Bloc1s2,
Psmb6, Iqcf5, Agpat5, Kcnab2, Micos13, Fkbp2, Mif, Rpl36, Dkk2, Rpl5, Tamm41, Capns1, Cog8, Gyg1, Ctxnd2, RNASET2, Eef1a1, Lrrc41, Zar1l, Rnf123, Ndufb10, Lhpp, Aff3, Mroh2b, Snx15,
Rpl23a, Rpl17, Park7, Acot7, Lrrc36, Gadd45gip1, Nt5dc2, Sntg2, Tmem126b, Vamp8, Dnajc7, Zfyve19, Cyp27a1, Twnk, Tarm1, Chchd7, Arhgef3, Mrpl33, Supt20, Tmem222, Phb1, Rpl3, Reep5, Sec14l1, Lyrm2,
Il10rb, Tefm, Ndufaf5, Muc19, Lrpap1, Izumo4, Elp2, Fezf2, Rgs10, Pip4p2, Coa4, Polr1d, Tsc2, Hsd17b8, Stip1, Pdlim7, Tpgs2, Amz1, Zp2, Pard6a, Hdgfl2, Ptpn5, Pex11g, Naxe, Dhrs3,
Cbr1, Lamc1, Fkbp6, Cox16, Idua, Eef1akmt1, Pla2g4f, Nckap1l, Ndufs3, Coa6, Gins4, Tektl1, Ypel1, Zkscan14, Tpmt, Bcar3, Igsf23, Mgmt, Nhp2, Lamc2, Tor3a, Rpl21, Tnfrsf17, Eef1d, Lama1,
Pfdn6, Ckb, Chaf1b, Rtel1, Ppil3, Lct, Lamtor4, Fdft1, Ndufa7, Rps26, Ppp1r14d, Prr14, Pde6d, Alad, Rpl13a, Ttc34, Cd1d1, Prrg2, Sh3glb2, Ube2w, Pop5, Lcmt2, Camsap3, Tmem60, Rps16,
Farsa, Setd4, Lmo3, KIAA1217, Spats1, Amdhd2, Psma3, Xdh, Map1s, Mrpl41, Cct3, Megf9, Vkorc1, Pfn2, Hddc2, Vcf2, Tmem147, Mrpl48, Lypd3, Tomt, Dcbld1, Rpl28, Drc8, Wwp2, Rps27a,
Uchl1, Lyrm7, Atraid, Ccno, Chchd6, Faxc, Sh3bgrl3, Chrng, Plce1, Tpi1, Bet1, Trim27, Sra1, Armc12, Dnlz, Lkaaear1, Fam25a, Anxa6, Bcl11b, Nfkbie, Cct5, Styxl1, Aco1, Mypn, Zfp592,
Timm10b, Pitpna, Exoc7, Amdhd1, Cpa6, Trappc4, Mon1a, Matcap2, Sun3, Mthfsd, Art4, Use1, Ift46, Rpp25l, Tmem11, Ndufb4, Krt72, Ablim3, Rps25, Mrto4, Dad1, Klrb1, Slc39a7, Rpp21, F11r,
Rpl4, Tubb4b, Zfand3, Bysl, Prodh, Fmnl3, Mea1, Emg1, Atp5po, Zbtb7b, Zmynd19, Esr2, Atp6v1f, Xab2, Rpl30, Nsun5, RNF113A, Spata33, Zbtb8os, Nme3, Adcy10, Birc5, Rps18, Nr2c2, E4f1,
Eif6, Zmat5, Ptgis, Ccdc27, Phc1, Cox19, Cptp, Ndufb1, Mas1, Lmf1, Vti1b, Ttc23l, Szrd1, Tmem126a, Ablim1, Tubd1, Haus7, Timm9, Myocos, Sft2d2, Abcf3, Upp1, Hikeshi, Rps11, Mtf1,
Dph6, Ddt, Fam162a, Pop7, Uqcrc1, Ooep, Catsperd, Mix23, Mrps24, Surf1, Dcaf11, Map3k6, Chadl, Nudt22, Rpsa, Cd72, Hps6, Commd7, Edf1, Ddx47, Glrx2, Snai3, Ankrd13a, Atp5me, Med28,
Marveld2, Galk1, Slc4a3, Nubp1, Elp5, Pef1, Otub2, Nt5m, Tsga10ip, Slc38a8, Ndufs7, Zswim8, Ipo4, Cbr4, Lrpprc, Cyth4, Itgb1bp1, Mrps22, Ssbp1, Saal1, Cenpx, Get3, Cadm2, Abca4, Mamstr,
Ebi3, Pold1, Zfp319, Arpc5l, Sgk1, Dnpep, Rida, Macrod1, ZNF582, Lsm10, Atosa, Eftud2, Mapk13, Mboat4, Lrrc51, Rps10, Ptpn18, Rfc2, Tarbp2, Clpb, Actr1a, Aatf, Sod1, Plxna4, Josd2,
Pla2g6, Myh2, Qars1, Scn8a, Ddx39b, Saysd1, Glrx5, Fhit, Polr3c, Meaf6, Mrps18c, Ntmt1, Dctpp1, Eif3h, Fkrp, Psmb1, Dnajc11, Cela2a, Pigv, Ndufa2, Coa7, Or5au1, Usp4, Ndufc2, S100a11,
Ddx56, Gcat, Psmg2, Ess2, Alg13, Men1, Commd9, Lage3, Psmc2, Tppp3, Pkm, Pctp, Rps5, Tdrkh, Tyms, Mlh1, Dazap2, Mrpl40, Pdf, Cisd1, Gfra1, Dok4, Spcs1, Tmem208, Aldh1l1,
Eif4e2, Zfr2, Polr2g, Ddx49, Rps15, Cntnap3, Itgb3bp, Txnl4a, Fabp6, Mien1, Phpt1, Cimip1, Rpl14, Sla2, Irf3, Nod2, Xtbd1, Elof1, Foxn1, Psmg4, Rgs20, Sema3c, Adig, Actn3, Mx1,
Fanca, Oscp1, Slc35d1, Ccdc61, Dynlrb1, Hint1, Man2a2, Nucb1, Ubqln4, Plcg2, Sox15, Hax1, Fen1, Dynll2, Mrps2, Spc24, Rplp1, Cdk2, Creg2, Gckr, Tmem217, Atp5f1e, Rex1bd, Intu, Ss18l2,
Klhl36, Rpl27a, Cnpy2, Syde1, Myoz3, Rpl7, Ascc2, Mcee, Psmb4, Gins2, Niban3, Mrpl49, Mul1, Tmem169, Rps3a1, Psmb10, Heatr3, Fam174c, Mef2b, ISOC2, Sapcd1, Mfng, Fam3d, Etfb, Rps9,
Rpl10a, Tmx2, Cox4i1, Qng1, Vwc2l, Tmem267, Elp3, Shmt1, Coasy, Catsper3, Rpl15, Tmem186, Rpl22l1, Mrpl35, Aarsd1, Nadsyn1, Hormad1, Mrps10, Ndufb7, Prpf31, Syngr3, Ddx28, Rrp12, Acaa2, Gstk1,
Gpihbp1, Bola1, Tle6, Osgin1, Oca2, Rpl36al, Cage1, Stxbp2, Svopl, Rhno1, Pacrg, Rgs9, Pinlyp, Tprg1, Gpt, Rab13, Mrpl52, Macroh2a1, Lyrm1, Cxcl14, Aldh1l2, Tob1, Tysnd1, Mvd, Tomm22,
Atp8a2, Perp, Mrpl57, Rph3al, Hexd, Angpt2, Ston2, Ankrd54, Th, HLA-DOA, Vps39, Cfap90, Slc66a1, Fsbp, Ubl7, Tnfaip3, Mrps18a, Ints4, Prkd2, Kat8, Spint1, Ddrgk1, Ufd1, Cmss1, Dpcd,
Gfer, Mrpl11, Cracd, Flot2, Tti2, Eloc, Ctnna3, Saxo5, Snph, Pafah1b3, Mrpl42, Mrpl51, Itprip, Aco2, Stmp1, Ndufb5, Clasrp, Dus1l, Riiad1, C8a, Tatdn3, Mrpl46, Tbcb, Naa38, Nhej1,
Prelp, Ost4, Pin4, Lsm4, Sult2b1, Mtx1, Rasl10b, Nubp2, Rpl6, Rpl27, Rdh11, Esd, Faap20, Ndufb9, Dydc2, Ssr4, Idh3g, Rpl35a, Hspa8, Ube2a, Eif3m, Msmp, Mvb12a, Psmb5, Ggt1,
Osgep, Wbp2nl, Sucla2, Rtcb, Zfp414, Ergic1, Dgat1, Cdpf1, Adgb, Rps20, Tmem9, Ndufaf3, Banf1, Srrd, Tubgcp3, Zp1, Spata19, Nxf1, Rhbdf1, Chrnb4, Commd1, Fgfbp1, Pmpca, Zdhhc6, Rps13,
Ercc3, Sar1a, Pih1d1, Polrmt, G6pdx, Eif4e, Whr1, Col24a1, Bud31, Dnajc17, Msto1, Txndc9, Arpp19, Vsnl1, Gins1, Ell3, Exosc4, Psmc3ip, Tepsin, Smdt1, Mbnl3, Slc24a4, Ppcdc, Plpbp, Ndufv3,
Adgrg6, Mrps21, Hmox2, Raver2, Ggact, Rnf41, Sh3gl2, Dnajc5g, Dnajb1, Slc33a2, Chmp1a, Mrpl24, Bgn, Eif2b2, Dkk1, Ago2, Slc10a4, Med29, Usp5, Aurkaip1, Prdx5, Pfkm, Cfap57, Sp2, Gtf2h5,
Tsr3, Smad9, Psmc5, Magea10, Atp5pd, Fau, Ddost, Rtraf, Ergic3, Cisd3, Slc67a1, Lsm6, Htra4, Mob3a, Lamtor5, Uqcrh, Psmc3, Ston1, Ebp, Slc68a1, Anapc15, Jpt1, Drap1, Cntd1, Klhdc10,
Cox6a2, Hcfc1r1, Cfap97d2, Bcas1, Aldoa, Alyref, Pdpr, Comtd1, Dmac2, Tmc4, Ndufs2, Rpl18, Lamtor2, Cript, Mrap, Gstt4, Acsm4, INS, Dcdc2c, Mrnip, Gtsf1, Mrpl13, Figla, Armc7, Arl16,
Amn1, H2aj, Zmiz1, BOLA2B, ZNF169, Tomm70a, Drosha, Chic2, Idnk, Smim41, Mb, Clba1, Spock1, Ndufb11, Snrnp25, Pdzd2, Poll, Adam28, Mrpl30, Timm17a, Vps45, Foxr1, Pgcka1, Nosip, Rab5if,
ZNF707, Aar2, Cotl1, Colq, Apobec2, Kpna2, Rnasek, Smpd1, Cox17, Mterf4, Necap1, Rrp15, Ncald, Rpl10, Ccdc124, Txndc15, Spns1, Slc45a2, Cspg5, Rab4b, Zbtb49, Ngef, Mrgbp, Trappc12, Qtrt1,
Pou6f1, Zdhhc16, Chrnb1, Nqo2, Mrpl36, Apoo, Psen1, Mfrp, Dglucy, Ccl2, Gbx2, Ndufb3, Caln1, Qrich2, Micall2, Snapc5, Rpl39, Pigq, Syngr4, Rer1, Kif22, Otog, Mtmr10, Shf, U2af1l4,
Ppp1r3f, Mok, Plbd1, Ciao1, Pigc

Down-regulated or lower (389):
Cntln, Nfatc1, Clip2, Psma7, Lrif1, Foxred2, Fzd3, Sh3bgrl, Seh1l, Slc45a3, Pkn2, Cul5, Zfp106, Clcn5, Luzp1, Pou2f1, Thumpd1, Taok3, Stard13, Mphosph8, Prkar2a, Ryk, Strbp, Ik, L3mbtl3,
Ep400, Nfxl1, Zfand6, Trmt11, Lzts1, Chd6, Ganc, Mitd1, Tax1bp1, Cfap97, Brca2, Ino80d, Slmap, Pan3, Kif23, Thbs4, Ptp4a2, Casp8ap2, Prrg1, Tmem109, Gatad2b, Zcchc7, Myo18a, Fat1, Eif5,
Cwf19l2, Vps13c, Tiam2, Rbm25, Swt1, Rrp1b, Txlng, Rims1, Ccdc138, Rev1, Brf2, Ehmt1, Csnk1g1, Tcf7l2, Pan2, Nfyb, Nudt14, Ncoa1, Daam1, Lrrc17, Usp16, Ash1l, Acvr1, Camsap1, Selp,
Foxn3, Evi5, Serpine2, Zfp664, Cnot3, Odf2l, Ube4b, Fgf9, Mtdh, Srpk1, Sash1, Baz2b, Pde3a, Mapkap1, Bmp15, Pla2g4c, Tril, Wdr26, Ssb, Hacd4, Golgb1, Rock1, Ppm1b, Ppfia1, Dcdc2a,
Zc3h15, Clspn, Dbf4, Pxt1, Tiparp, Chek1, Cep57l1, Prpf4b, Zcchc10, Zdhhc20, Lpcat2, Ccdc117, Hells, Rbm48, Ugcg, Poglut2, Kcnh1, Hnrnpa2b1, Sfr1, Fbxo42, Tpr, Arhgap10, Snw1, ZNF292, Abi3bp,
Abl2, Tcea1, Rgs17, Cftr, Larp4b, Mis18bp1, Trib2, Parp12, Fam76a, Fam76b, Sumo2, Naa40, Nek11, Fbxo11, Hnmt, Ktn1, Arfgef1, Obi1, Sost, Ptpn21, Srpk2, Rell1, Ctdspl, Ubqln1, Ets2,
Slc12a6, Prc1, Cmip, Rrm2b, Myo10, Klf7, Gpatch8, Edrf1, Meis1, Trmt6, Rest, Srrm1, Rcor1, Ramac, Mapre1, Emp2, Ddx46, Sms, Lyar, Nadk, Zkscan1, Gulp1, Prkar2b, Nucleolin, Ube3c,
Cecr2, Nipbl, Smad4, Tmem9b, Nr2e1, Usp26, Smc6, Ralbp1, Ermp1, Rbm26, Nvl, Baz1a, Socs7, Akt1, Smyd4, Sun1, Ppfibp2, Txnip, Rnf20, Cbx1, Ccdc28a, Dctd, Dstyk, Kif5c, Ncapd3,
Yy2, Itsn2, Rsrc1, Plat, Phlpp2, Stau2, Clock, Ddx24, Fam13c, Fgd6, Kin, Mpdz, Tln2, Fubp1, Riok1, Pnisr, Btg1, Heca, Mphosph10, Wasf2, Med13l, Nipsnap2, Yap1, Nceh1, Eprs1,
Slc7a11, Fnbp1l, Ttc21b, Noct, Socs6, Trps1, Tox3, Foxo1, Ect2, Rtf1, Nufip2, Trmt13, Dkk3, Acap2, Epha4, Ubxn4, Csnk2a1, Atxn1l, Dag1, Unc13c, Lcp1, Klf17, Aebp2, Rimklb, Ankrd12,
Ncoa3, Taf3, Bcl6, Msrb3, Chd3, Zc3h8, Tpm3, Mycbp2, Eps8, Tle4, Sptlc1, Ptpre, Kdm1a, Ubap2l, Rab2b, Bmp2k, Atg5, Bclaf1, Adgrg2, Srgap1, Top1, Myadm, Npc1, Jkamp, Prkab1,
Lig4, Arid4a, Akap13, Usp46, Actn4, Mphosph9, Eea1, Zdbf2, U2surp, Rab6a, Deptor, Nfkbia, Npm1, Crebbp, Wrn, Cpap, Abcf1, Kdm5c, Rspo2, Pde8a, Lamc1, Mospd1, Glb1l3, Hmgxb4, Zfp451,
Ankrd49, Ubp1, Usp34, Cmtm6, Fndc3a, Ccdc6, Mat2b, Tnik, Spaca5, Desi2, Sycp1, Nim1k, Tsn, Rasa2, Cit, Zfp692, Pold3, Map4, Adam10, Ncor1, Prdm10, Ccdc34, Palld, Esco2, Senp6,
N4bp2, Ccdc73, Lrrfip1, Resf1, Naa35, Pard6b, Rbl2, Mgat4a, Dclre1a, Rbm39, Dnaaf10, Tnfaip8, Smg6, Ezh2, Rfc1, Rnf17, Slain2, Dync1i2, Aspn, Arap2, Lpl, Ppig, Rnf34, Tcf20, Gcc2,
Fbxo34, Dkc1, Cnot4, Celf2, Ing1, Ibtk, G3bp2, Sorbs1, Whamm, Zfhx4, Atp1a1, Clcn3, Arid5b, Tnpo3, Inip, Chfr, Trp53bp1, Ireb2, Ogdh, Smc1b, Psmd7, Wdr76, Ssh3, Dusp18, Ms4a2,
Wwc2, Ocrl, Rbm27, Amfr, Ccdc191, Srsf10, Cnot6l, Tfdp2, Rhpn2, Epb41l2, Med15, Lin54, Myo1c, Tmem50a
